Organism: Homo sapiens
Source: Enrichr library RummaGEO DrugPerturbations 2025
Set type: genes differentially expressed after treatment with a drug or compound
Resource: https://rummageo.com/

Up-regulated or higher (1487):
MAFB, PLAAT1, ZFP57, TBKBP1, KCND1, COPS3, BLVRA, LIMD2, ST6GALNAC4, REPS1, FAM107B, KIF1B, ALKBH3, PDGFA, ACTA1, ADORA2B, COL26A1, EHD2, CCND2, C11orf96, ZNF10, MAN1C1, AREG, ANO2, UGT3A2,
GAP43, PRDM1, PCDH17, FAM174B, ADD2, SPRY4, SPTBN1, TRIM49B, TPRX1, LYPD1, SEMA6C, ADAM33, PRR20G, TP53I11, DOK6, MAGEB2, CENPW, UNC5A, OLFM1, CYP27A1, ENPP2, SMIM24, SRSF12, ALDH7A1, NODAL,
EGFLAM, DUSP6, HECW1, CD79B, FNDC4, INTS13, EIF4G3, KAT7, CACNA2D3, SMAD3, IFITM3, HPGD, GPR63, GPC4, IFITM1, SFRP2, PHGDH, ZNF606, GOLIM4, PSRC1, TMEM120B, FASN, FNDC11, RHBDL3, NUAK1,
PI4K2A, RASSF10, MEIS3, P2RX1, SERPINE2, LYNX1, PGM2L1, GLCCI1, GAST, CTBP2, RRAD, SPEG, RGL3, MRPS23, VSIG10, KCNK15, TMEM59L, PADI4, FABP6, SORL1, ZNF93, TNNC2, DENND1C, CERK, SYK,
MLXIP, MBD3L3, PDLIM3, STOX2, PEA15, PRKAB2, ATRX, TSPAN18, VEGFB, GNPDA1, PDE4C, CDH2, LGR6, LASP1NB, NSRP1, TNFSF9, AFF4, PELI1, TSPAN13, DHRS4L2, ZNF667, CCDC71L, PID1, KCNJ12, FLRT3,
LDLR, CMKLR1, AUTS2, GAD1, GMPR, SUSD2, AHNAK2, ADAM23, MLEC, WDR55, CHST6, LHX1, TREML1, AFAP1L2, CD24, SLC45A3, KAZN, SCAMP5, PROC, VIPR1, ZNF829, LRRC2, IGFBP2, PALM, RUNX1T1,
GALNT14, GASK1A, COL5A1, CD82, EPHX1, OLIG2, FAM184A, PPP1R16B, ABLIM1, SEMA3G, NINL, DNM1L, TRANK1, BRINP1, ADGRE5, TOMM7, BDNF, GNAI3, ARFGAP3, SCARA5, MLF2, MLLT11, B3GAT1, ZNF649, CPLX1,
CHST9, TSPAN33, EMG1, ERCC2, CIMAP3, MBD3L2, MAD2L2, TMEFF2, MICA, HDAC3, SF3A3, MPP2, ZFR2, JMJD1C, TNFSF15, LRRN1, SYT13, FOSL1, RND2, MT1E, CRYM, KIAA0930, EZR, MYPN, SERPINE1,
PMAIP1, ETV4, RPRM, HVCN1, FKBP1B, SOX9, GNG4, ERICH5, IL2RB, TOX2, MRC2, RHOQ, CR1L, SOX15, SLC6A11, SPAG8, ZYG11A, CFAP95, HIPK1, APOBEC3H, LFNG, BACE2, ZNF625, DDAH1, HRH2,
TAMALIN, OR4E1, HSD17B14, SLC22A2, TXNDC15, DR1, GAS7, DENND10, PDE6G, GARIN1B, CTHRC1, JADE1, PODXL, FBLIM1, EML1, PYGB, SLC16A2, MOGAT3, DECR1, NFASC, ZNF22, TFEC, RORA, PTPRN, IL34,
DZIP1L, ARID3B, MICOS10-NBL1, COL7A1, SLC2A1, CHRDL1, BGN, SLFN13, SNRPN, ZSWIM6, PBDC1, HLTF, SMIM29, DCLK1, GGTLC2, SCGB3A2, KCNN1, SLC4A7, CBR1, NTS, SIN3B, GPR176, ZNF208, CCDC60, VRTN,
CLCN4, TRDN, CREB5, CERS6, ZNF569, PAG1, MMP2, IGFBP4, MFAP2, LMCD1, CIB2, FAM222B, AURKB, PCDHB12, TPST2, ORC6, TMEM271, GBA3, NLGN1, CHST15, MICOS10, SIX2, PPP2R2C, ADAMTS2, ZNF561,
OLFML2A, ODAD3, UGT3A1, GDAP1L1, TCF7L1, RHEBL1, ANKRD18A, ARHGAP40, ZNF154, NKX3-2, OXCT1, RYBP, SCN5A, IGFBP6, ZMYND8, ROBO3, DUSP12, GNG2, SLCO4C1, EMILIN2, ARL4A, SLC22A17, KIF7, LOC102724560, TRIM61,
FAM162B, KCNQ2, PCDHAC2, SPIRE1, ZNF207, B4GALNT1, CLDN1, LOC102724023, GJB5, ELOVL5, AP1M1, CABP1, RRM2B, WIPI2, RNF183, AKR1A1, TLR4, LGALS1, HSP90AB1, COL17A1, ANKRD29, DMKN, RADIL, IRX3, ETV1,
GPNMB, RBIS, PRPS1L1, NTN1, RSRC2, B3GNT7, PLAAT5, SCO1, CDC50B, NRXN3, RAC2, NAV2, MRS2, MAP4, CDH15, LOXHD1, RBP7, LHFPL1, NCS1, PRUNE2, ST6GALNAC3, CYP1B1, HPD, APBA2, NID1,
HYCC1, FRZB, SALL3, MPP3, AKR1C2, SNN, SERPINB5, ASPG, ANTXR1, INPP5F, TUB, PALM2AKAP2, MEIOB, PBX1, DNAJC8, ACOT7, ADAMTS10, GSTT2, EIF1AX, BTF3L4, PM20D2, SUSD3, SLC25A16, FAHD2B, NDN,
MAPKAPK3, GLI3, IFI16, BCAS4, C1QTNF2, ZNF35, TCF7L2, RAB37, ATP1B2, CRIPTO, UTF1, RAI1, NECAB1, RAB42, MAP3K21, SCN4B, IDS, GJA1, EPHB1, SMIM10L2B, ZNF827, SHC3, ID3, CD83, SIMC1,
DNAI3, ACAN, KATNAL1, CISD1, BARX1, C1RL, NCBP3, KDM4A, RASD1, IGF2BP2, TCL1B, CALM3, ZIK1, PAPSS2, VENTX, TMEM232, CHST11, ARC, TSPAN11, HLA-B, KLHL7, BRK1, CISH, ARTN, GGCT,
ABHD12B, NACAD, DNAJB1, MNS1, ETNK1, CNIH4, SOX3, TRIM44, LPAR1, ZNF695, SERINC5, RHBDD1, RAB39B, NOL4L, GSTM1, LGALS3BP, COL4A5, HAS3, SOX21, KIF1C, GDNF, NREP, HERC6, PLCB4, MFGE8,
NEFH, HLA-A, ECI2, BCKDK, UPP1, CD52, PIERCE1, MTOR, ZNF660, CCL2, RTP1, GATA5, MAGED2, SLC8A2, CGNL1, ECSCR, TRIML2, DUSP19, LHX8, IRS4, ECEL1, LIMS2, SRPX, PSD3, CRMP1,
L1TD1, PARP9, CCDC80, FOXL2, IRAG1, LGI2, PLP1, KCNH8, KCNS3, ENPP5, DHRS4, POMC, FGD4, CPXM2, KNG1, XPC, PRAC1, CYCS, PYCARD, ENPP4, RHBDL2, ZNF550, SLC6A6, COL4A6, GFPT2,
BCL11A, SMOX, PLAT, NKX2-5, BRWD3, NEDD4L, MTF2, PTPN13, UNC5D, RBPMS2, PCDHB11, DENR, MAP2K4, ANXA6, PTPRD, ZNF300, NLRX1, HOXB2, MACROH2A2, CDC42, NANOG, ARMCX2, CA4, TRIM49D2, KIAA0040,
PLSCR4, HUS1, CLDN19, ZNF883, ASB9, SVEP1, ARL4D, PIK3AP1, SBSPON, DDB2, NETO2, CXCL12, FBLL1, MAGED4, HEY2, SALL1, FXYD2, METAP1, ZNF619, TSC22D3, FOS, GRID1, C1orf226, FGF19, SFRP1,
PABPC4L, PARP12, CPE, NMU, RBP1, GRIA1, ZSCAN2, NOLC1, TRIM25, ITGA9, LRRN4, NUDT11, SH2D5, EDA, TMEM229B, COL28A1, KCNA7, SDC2, ZNF682, WDR77, ERLN, SCG3, DTX3, PNMA8B, SC5D,
ALDH2, LRRC32, JAML, AKAP12, APBB1, PSAT1, BEND4, CDIP1, BSND, HELZ2, TOX3, STK17A, NFAM1, FRMD6, BEX2, PLA2G7, PPM1D, FAM110B, TAFA5, DQX1, EHD1, WNK3, FTSJ1, RARRES2, TXNIP,
TLR3, DPPA4, SELENBP1, ABCC3, RPL26, MDN1, WSB1, PGAP6, CBFA2T2, PTGR1, ZNF395, ACLY, CD81, NPIPB11, RSPH10B2, RPL22L1, COL6A1, GALNTL6, MAGEH1, DDX43, EPHA4, PEG10, HMX1, FOXN3, CAMKV,
ZNF418, ELAVL3, ANKRD18B, GATM, PRKAR2B, SYNM, LHFPL3, LRP3, FGF4, EDARADD, CSPG4, CRABP2, ALDH1B1, LRATD2, PTP4A3, RESF1, ATF7IP, PORCN, ID1, SCG2, CD177, VANGL2, ANGPTL4, CTTNBP2NL, ANOS1,
ZNF423, SEMA6B, CDSN, ASRGL1, SBK1, MGAM, AP2M1, SNCAIP, CAVIN1, GRIK4, ELL2, GSTA2, EDIL3, IL32, PCDH7, KDR, RASSF9, TRAF5, PKN1, IRS1, SHF, NEFL, SMARCA5, SYNGR1, EFEMP2,
ZNF135, PRXL2B, KLHDC8B, RRP1B, NPTX2, CEACAM1, NACC2, RET, SLC34A2, ALCAM, PPP1R1A, RASSF3, IFITM2, ARMCX3, SH3PXD2A, ISLR, EPHA7, GSDMD, MAP1B, RNASE1, HOXD13, EID1, GPRC5C, POU3F1, ITM2A,
SNTA1, APCDD1, ACVRL1, TENM1, TIMP3, MYO3A, KRT81, DCAF13, KCNMA1, ARSI, ARVCF, SLC7A1, SBK2, LEFTY2, GSTO1, SP140, CHFR, RAP1A, TMEM38A, ZC3HAV1, SCARB1, CCDC172, BCAT1, MIMS2, F12,
PROM1, PDE9A, TNFSF8, CTNNBIP1, LARP6, JUN, ZNF732, SEMG1, AASS, SOX18, H1-3, UPRT, TSPAN17, GNG11, TLR2, MFSD2A, FGF13, FETUB, RAB3B, DDX27, OGT, SCN4A, MUC12, EBI3, HHIPL1,
SERPINA5, C5orf63, TFPI2, B4GALT5, SLC38A1, CLIC2, TXLNG, TNFRSF10A, MAGED4B, SPINK5, MCL1, CEP85L, ZNF195, OSBPL5, SPINK2, NIBAN1, INPP1, CHLSN, EMID1, NT5DC2, MAPK13, BTNL9, HDAC9, DRC11, EPHB6,
XKR6, ID4, SSC4D, NDRG4, EMC10, NPPB, UCHL1, MRGPRF, PRR5L, GLIPR1L1, VSNL1, TMEM200A, BTN2A2, SYTL2, SIKE1, PELI2, CARD11, CYYR1, GPR27, IPCEF1, MOSPD1, VCAN, BAMBI, ARRDC2, CXXC1,
GPR37L1, FABP5, GABRA5, CLDN10, LRRC4B, IGDCC3, NEFM, GLG1, TMEM255A, PCSK9, C1R, COL6A2, ZNF136, RASA3, RUBCNL, VWCE, ERFE, PARP1, PCDH18, POLE4, CSE1L, IGFBP3, PCDHB16, ZNF462, USP53,
DST, TMEM35A, SNCB, LGALS7B, MATN2, SPARC, ANO5, RFTN1, TUBB3, USP44, MARCKS, ADCY1, DGCR6L, ZNF488, FBN3, SMARCA1, RASL10B, CDA, DHCR24, SNX7, PRPH2, CHST1, MATN3, SLC25A46, GPC6,
TCF19, TRIB2, CACNA2D1, MGST1, RNASET2, SERPINH1, PIMREG, SLC17A9, ZNF681, ENPP1, FUT9, CDKL5, CYB5A, TMTC1, SOX8, JARID2, TRABD2B, FIBCD1, TNFAIP6, STK33, GLI2, SAP18, HPN, APELA, FAM114A1,
SLC7A3, IKBIP, TIMP1, SOCS4, BDH2, IL1A, PNPLA3, STEAP2, DNAAF3, FAM20C, TOR4A, ADAMTS12, ARF3, SYN3, CD74, FRAT2, WNT5B, FRMD5, ZNF512, AXL, UBE2L5, CAPRIN2, SLC44A5, NRN1, FSTL1,
PDPN, SEC14L1, CA8, MSN, ZNF502, AKIRIN1, FBXO2, CCDC15, DEPP1, HTR3A, TRNP1, IL23A, FJX1, THEMIS2, TUBB4A, NAV3, IFI27L2, TMEM98, INSYN2B, PPP1CC, FOXD1, RAPGEF3, NHLH2, LCK, SPOCK2,
JPH1, GLT1D1, SLC6A17, TACSTD2, DPYSL2, PTPRS, PMEPA1, CDRT4, PRAMEF14, HOXD11, WWP1, GTF3C1, JPH3, DISP3, UCP2, NGFR, STAC, STAT5B, PIANP, SCRN1, EHHADH, ADGRL2, NKX1-2, OLFML3, GPX3,
CECR2, SIRPA, SLC4A3, CLRN1, TUBG2, S100A3, DLGAP3, AIFM1, MT1G, HSPA1B, BEND5, VOPP1, GAL3ST3, TRPV4, PRSS23, PLEKHB2, UGP2, EIF2S3, CDCP1, TBCA, TCN2, ALPP, SSR3, USP22, GBGT1,
TMEM42, ELOF1, CD200, BBS9, AMIGO2, GPC3, EMB, CACNB1, CCNJ, ARPC4-TTLL3, IRS2, PROCR, USP51, IFIT5, ZNF257, PTGIS, ZIC3, PMP22, TRIM71, HSPB1, DKK3, KIF2C, CGAS, PIM2, MLF1,
ENO2, LRRK1, ZNF404, GALP, SIGLEC14, SIX1, ZRSR2, ZNF518B, ANGPTL2, CRABP1, H2AC4, CALB1, TUSC1, FXYD6-FXYD2, ILDR2, CD44, INA, SCAF1, SNAP47, APAF1, THRA, PYGO1, TMEM88, ZNF286A, NQO1,
EPHB2, ZCCHC17, VCL, TAOK1, TUSC3, PLXNA4, ALPL, NPIPA5, SLC52A1, ETV5, LRIG3, TERF1, CORIN, FSTL4, NEURL2, KLF17, POLR2C, GUCY2C, FYN, EPHX3, CPXM1, TMEM51, KCNN3, TRAPPC4, NUDT10,
PTGS1, DACT1, AK4, PHLDA1, PPP1R14C, RCAN2, SHC2, TMEM108, PARM1, DNMT1, TLL2, S1PR5, KIF5C, LGALS12, SEC31A, RNF24, RND3, NDUFAF7, HAP1, HLA-DRB1, SP5, UGCG, DIAPH2, HHIPL2, ZNF483,
KLHL4, UMODL1, LRRK2, GABRB3, GRB14, GSPT2, PPP1R26, STAC2, HACD1, CKB, EGLN3, HOXA7, BRSK2, BCAN, HIPK2, FAM171A1, MACF1, ARLN, RERE, ZMAT3, MYOCD, POGLUT2, CHD6, TESC, SMIM10,
SERP1, SLC43A3, MID2, ATP6V1E2, CDCA7L, COL23A1, MLPH, CHGA, REXO5, PCDH10, SLC6A8, DPYSL4, SLC16A9, HERC2, RNF125, USO1, AP2B1, GPRIN2, LPAR4, SACS, WSCD1, ZNF605, DDX52, SMARCC1, CKAP4,
ADH5, LRCH2, CACNG7, FAM117A, KCNK1, PRSS12, GNAI2, VIM, UBTD1, DHX33, NTPCR, MEGF10, TMEM79, DNM3, ZNF334, GLUL, EPPK1, SULF2, LAMA4, STAT3, CRIPTO3, ZNF578, KIRREL1, ZNF134, UGT8,
CDKN1C, GABBR1, AJAP1, SIGLEC11, ZNF644, HSD17B3, CLSTN1, FLNC, MT1H, CHI3L2, HS3ST3A1, GDF15, PTPN12, TSTD1, HLA-C, ODF2L, TREM2, KCNG3, NME4, CHIC1, UBE2G1, CCNA1, P4HA2, C1orf94, LEUTX,
DBN1, ZNF492, NAP1L2, TEX15, CASK, BST2, ANO4, BICD1, MYO1D, GNGT2, LEFTY1, INPP5J, CDHR1, ZNF335, DSCAML1, UNC119B, PRDX5, H3Y1, TOLLIP, CNMD, ARHGEF4, PGGHG, TMEM64, STAT5A, CAVIN3,
EPHA2, TUBA1C, ZNF354C, OAS2, LYPD6, ILRUN, UNC45B, FDXR, ABCA1, TSPO, ZNF676, NTN4, C12orf57, KCND2, ATP1A2, PRAF2, SLC2A6, CELF2, PRDM14, RPF1, TCF7, CLIP3, UNC5B, PRIMA1, RASGEF1A,
CACHD1, GAD2, POLR3A, ZNF597, SYT6, KLK13, TAC3, ZDHHC9, MEGF6, AP3B2, LRFN5, SLC16A1, STYK1, CCZ1B, TRO, PLPP5, TBC1D16, HAPLN4, SLC10A4, DCAF12L1, THY1, CCDC3, HOXB13, UBAP2, PDZD4,
TMEM67, ZNF175, KCNA5, AIPL1, DPPA5, ATP12A, MAP7D2, WFDC2, AACS, ELFN1, PIPOX, GUCA1ANB-GUCA1A, HLA-DRB3, TRIM64, PREX2, H2AC11, GGT1, GABARAPL1, KCTD10, YBX3, KRT17, PTPRZ1, MAP3K13, KITLG, MARCHF3,
CREB3L1, SEPHS1, HLA-DMA, MRPL51, CHRNA3, PLAAT4, ABAT, ST8SIA3, PDLIM4, ZSCAN18, MTSS1, BCAS2, PRRX2, PXDN, PPFIBP1, MAST4, RAD54L, KLF7, HNMT, SEZ6L2, DUSP8, HOXB1, CRYGD, HOXA10, F8A1,
C1QTNF1, THAP10, COPA, DFFA, PPIF, ZNF197, SLC9A4, PLCD1, SLC18B1, ARHGAP4, FBXO44, DCP1B, PLAU, ELAC2, SYAP1, PRTFDC1, SPRING1, CPNE9, DSC3, ITPR2, PGBD5, ANXA3, PNKD, PPP1R1B, P2RY1,
RAVER2, PCOLCE2, SCCPDH, TAC4, TWIST1, GARIN5A, LTA4H, ZNF98, DYDC2, CRYBB1, LAPTM4B, EGR1, TNFRSF11A, WARS1, NES, PRRC1, ACCS, ZFP82, TP53RK, KCNC4, ZNF84, MAP1LC3A, PHF21B, HS3ST6, FOXP1,
UACA, LITAF, BOK, CXCL14, MYB, TRAF4, PINK1, MT1A, FBLN5, LINGO1, ARAP3, ZNF608, CACNA1H, NRK, DEPTOR, RAPGEF5, KHDC3L, ZNF618, SPOCK1, NYNRIN, ANKRD50, OSBPL7, PEAR1, CERS1, WFIKKN2,
TGFBI, CBFA2T3, SEMA6A, TPM2, ELOVL4, ALDH3A2, ITIH5, KIFBP, HSPA2, ZNF711, CSH1, MLXIPL, KIF1A, EPB41L2, RBM20, RGS4, TMEM47, ATP9A, TSPAN2, NHS, KCTD14, MT1M, CCDC28B, SOX4, SALL2,
RFLNB, PTPMT1, PTTG1, CCL26, PRR13, PCDHB5, YKT6, ADCYAP1R1, ZNF560, PRAP1, SULT1C4, STAB1, ARSL, FGF1, USP11, SLC29A4, SYT14, GDF3, KIF17, WIPF3, PIAS2, PCYT1B, UNC13A, KDELR2, ABI3,
PCDHGC3, EPDR1, ZNF675, TET1, TUBB2A, DUSP9, SEMA3B, SESN3, QDPR, AURKA, CAV2, RALA, TUBA1A, ZNF548, IQGAP2, ADORA2A, UST, STOM, BMP7, DPYSL3, C19orf85, HSPA12A, NAP1L5, ZNF844, VSIG10L,
RIGI, COL18A1, PAX4, JPT1, NPTX1, EFNB3, ETFRF1, RAB7B, ZSWIM3, RUMY3, SHE, DES

Down-regulated or lower (1546):
AAK1 AASDHPPT ABCG2 ABHD11 ABHD17A ABHD5 ACAD9 ACER3 ACKR2 ACOX1 ACTL6A ACTR2 ACTR3 ACTR6 ACVR2B ACY1 ADAM28 ADAM9 ADAMTS3 ADAMTS6 ADAP2 ADGRG1 ADI1 AEBP2 AFAP1L1
AFDN AFTPH AGA AGAP1 AGFG1 AGFG2 AGGF1 AGMO AGO2 AGPAT5 AHI1 AIF1L AK2 AK7 AKAP11 AKTIP ALAD ALDH3B1 ALDH5A1 ALG11 ALG3 ALG5 ALG9 ALKBH2 ALPK3
ALX1 AMDHD2 AMOT AMOTL1 AMOTL2 ANKEF1 ANKH ANKHD1 ANKRD31 ANKRD49 ANKRD6 ANKRD9 ANO6 ANP32A ANP32B ANP32E ANTKMT ANXA11 AP5B1 AP5M1 AP5S1 APLP2 APOBR APOL4 APOLD1
APRT ARFGEF3 ARHGAP10 ARHGAP18 ARHGAP28 ARHGAP32 ARHGAP5 ARHGEF17 ARID1B ARID3A ARID4A ARK2C ARL4C ARMCX5-GPRASP2 ARPC1B ARPC2 ARPC5 ARPIN-AP3S2 ARV1 ASAP1 ASCL2 ASF1A ASIC1 ASMT ASPH
ASXL1 ATAD2 ATF6 ATG10 ATG12 ATMIN ATP11A ATP11C ATP13A3 ATP1B3 ATP2C2 ATP5F1A ATP5F1D ATP5F1E ATP5MC2 ATP5MJ ATP5PD ATP6V1A ATP6V1B1 ATP7B ATP8B1 ATXN7 B2M B3GALT6 B3GNT2
B4GALT1 BAG1 BAG2 BAHCC1 BATF BCL2 BCL9L BCLAF1 BEX4 BFAR BIN2 BIN3 BIRC2 BKGD BLOC1S5 BMF BNIP3L BOLA2-SMG1P6 BORCS7 BPNT2 BRCA2 BRCC3 BRD2 BRD9 BRICD5
BSPRY BTBD3 BTBD7 BTG1 BUD13 BZW1 C10orf67 C10orf71 C11orf52 C14orf180 C18orf32 C19orf12 C1GALT1C1 C1orf21 C1orf56 C21orf58 C2CD2 C2orf72 C6orf120 C6orf132 C6orf89 C8G C8orf82 C9orf40 CA12
CAB39L CALM1 CAND1 CANX CAPN2 CARHSP1 CASP14 CASP4 CAV1 CBARP CBX4 CCBE1 CCDC125 CCDC14 CCDC28A CCDC47 CCDC59 CCDC62 CCDC82 CCDC88C CCND1 CCND3 CCNE1 CCNG2 CCNI
CCNO CCNT1 CCP110 CCT2 CCT5 CD47 CD55 CDADC1 CDC42EP3 CDC73 CDCA7 CDH18 CDK11B CDK19 CDK2 CDKN1B CDKN2A CDKN2C CDV3 CEBPA CEBPD CENATAC CENPB CENPK CEP126
CEP131 CEP162 CEP295 CEP350 CEP41 CEP55 CEP57 CEP57L1 CEP63 CEP72 CEP78 CFAP68 CFAP73 CFAP97 CFL2 CHCHD10 CHD4 CHD7 CHEK2 CHGA CHML CHMP1B CHMP4B CHRAC1 CHRM5
CHTOP CHURC1 CIDEB CILK1 CIMIP2A CIRBP CISD2 CKAP2 CKLF CLDN4 CLIC3 CLIP1 CLMP CLPB CLPP CLPTM1L CMBL CMTM4 CMTM6 CMTM8 CNDP2 CNOT11 CNOT2 CNOT7 CNRIP1
COA5 COA8 COG6 COIL COL12A1 COL21A1 COL27A1 COL4A2 COL6A3 COLEC11 COLEC12 COMMD3-BMI1 COMMD6 COMTD1 COPS6 CORO1B CORO2A COX20 COX4I1 COX5B COX7C CPM CPOX CPSF2 CPSF6
CRACDL CREBL2 CREBRF CRTC3 CRYBA2 CRYBG2 CRYL1 CSAG1 CSAG2 CSAG3 CSF1R CTCF CTDNEP1 CTNNAL1 CTNND1 CTSF CTSH CTSV CTSZ CTTNBP2 CUL1 CUL4A CUL4B CUL5 CWC15
CXorf49B CXorf65 CYB5R1 CYBC1 CYP19A1 CYP20A1 CYP2C18 CYRIB DAB2 DAG1 DAZAP2 DBR1 DCAF6 DCBLD1 DDX17 DDX3X DDX3Y DDX49 DDX59 DEGS2 DEK DENND1A DENND1B DHFR DHRS1
DHX29 DHX34 DIAPH3 DICER1 DIRAS3 DIS3 DIS3L2 DLAT DLC1 DLEC1 DLX3 DLX4 DLX5 DLX6 DMAC2L DNAI1 DNAJB11 DNAJC13 DNAJC16 DNAJC21 DNAJC5 DNASE1L1 DND1 DNPEP DNPH1
DOCK9 DOP1B DPAGT1 DPEP2 DPEP3 DPF3 DPH7 DPP9 DROSHA DSC3 DSG2 DSPP DSTN DTX4 DUS1L DUS3L DUS4L DUS4L-BCAP29 DUT DVL1 DVL3 DYNLL2 DYNLRB2 DYNLT3 DYRK1A
E2F1 E2F2 EBAG9 ECI1 EDNRB EEA1 EEF1B2 EEF2KMT EFHD2 EFNA1 EFR3A EGFL8 EGFR EHBP1 EIF1AY EIF3D EIF4E EIF5 ELF3 ELF4 ELOF1 ELOVL6 EMP2 ENG ENOSF1
ENTPD1 EPB41L3 EPC2 EPHB4 EPN3 EPS8 ERAP1 ERBIN ERC2 ERICH1 ERLIN2 ERMARD ERO1A ERP27 ERVW-1 ESD ETFA ETS2 ETV6 EVI5L EVL EXOC3 EXOC3L2 EXOSC6 EXOSC8
EXPH5 EZH2 FAABTP FAM111B FAM120A FAM120AOS FAM161B FAM76B FAM78A FAM89A FANCE FBRS FBXL16 FBXL3 FBXL8 FBXO25 FBXO4 FBXO9 FBXW2 FBXW5 FCGR1A FDX1 FEM1C FER FERMT1
FEZ2 FHL2 FIGN FLVCR2 FNDC3A FNIP2 FOLR2 FOSL2 FOXG1 FOXO3 FOXO4 FOXP4 FOXRED2 FPR1 FREM2 FRRS1 FRS2 FSAF1 FSTL3 FTCDNL1 FTH1 FUCA2 FYB1 FYRD1 GAB2
GALNT1 GALNT11 GALNT3 GATA2 GATA3 GATA6 GATAD1 GCM1 GCSH GDE1 GGPS1 GINM1 GK5 GLB1 GLB1L GLE1 GLIS3 GLYAT GM2A GMPPB GNB1 GNB1L GNB4 GNL1 GNS
GOPC GPALPP1 GPAT4 GPR157 GRAMD1C GRAMD2A GRB2 GREB1L GRHL1 GRIN3B GRK3 GSE1 GSK3B GSTCD GTF2F2 GTF3A GUCY1A2 GULP1 GXYLT1 H1-10 H1-2 H2AC11 H2AC19 H2AC20 H2AC21
H2BC17 H2BC4 H3-3B HACD2 HAVCR1 HCFC1 HDAC2 HDGF HEBP2 HELB HERPUD1 HERPUD2 HEY1 HGSNAT HIC2 HIVEP3 HLA-DRB3 HLCS HMBS HMGB1 HMGB2 HMGN2 HNRNPA1 HNRNPAB HNRNPC
HNRNPD HNRNPDL HNRNPK HNRNPL HNRNPM HNRNPR HNRNPU HOMER1 HOMEZ HOOK1 HOOK3 HOXB4 HOXB7 HOXC6 HOXC9 HPDL HPS1 HPSE2 HRNR HS3ST3B1 HSD17B11 HSD17B4 HSF2BP HSPA9 HSPH1
HTATIP2 HTATSF1 HTD2 HTRA4 IAH1 IARS2 IDH2 IER5L IKBKB IL18BP IL36RN IL6ST ILF2 IMMP2L IMP4 IMPA2 IMPACT ING3 INIP INSIG1 INSL4 INTS3 INTS6 IPO8 IQGAP1
IQSEC1 IRAK1 IREB2 IRX2 IRX4 ISM2 ISX ISY1-RAB43 ITGA5 ITGA6 ITGB4 ITGB5 ITPRIPL2 ITSN1 JAG2 JDP2 JRKL JTB KANK4 KANTR KAT14 KCNH5 KCTD12 KCTD20 KDELR2
KDM5D KDSR KHDC1L KHNYN KHSRP KICS2 KIF20B KLF2 KLF3 KLHDC10 KLHL23 KLHL36 KMO KMT5A KPNA3 KRABD5 KRCC1 KRR1 KRT19 KRT23 KRT24 KTN1 L3MBTL2 LAMA1 LAMB1
LAMC1 LAMP2 LARP7 LBR LCNL1 LDLRAD3 LEP LEPROT LGALS12 LGALS16 LGR4 LHFPL6 LHX4 LIFR LIMA1 LIMS1 LIN28B LLPH LMAN1 LMBRD1 LMBRD2 LMNB1 LMNTD2 LNPK LNX1
LONP1 LPCAT2 LRP2 LRP6 LRPAP1 LRRC45 LRRC58 LRRC61 LRRC63 LRRFIP1 LSMEM2 LUM LY6G6C LY6L LYN LYPD2 LYRM2 MACROD2 MACROH2A1 MAGEA12 MAGEA2 MAGEA3 MAL2 MAMDC4 MAML3
MAN1A2 MAN1B1 MAN2A1 MAN2A2 MANSC1 MAP2K7 MAP3K20 MAP3K4 MAP4K5 MAP7 MAPK3 MARCHF6 MARCHF9 MARK2 MATR3 MBLAC2 MBNL2 MBNL3 MBOAT2 MCIDAS MCM5 MCM6 MCM8 MCM9 MCUB
MDM2 MED10 MED12 MED12L MED17 MED19 MED4 MEIG1 MEIS2 MESD METTL25 METTL2A METTL2B METTL6 MFAP5 MGAT4A MGLL MGMT MIDEAS MITD1 MITF MIURF MKI67 MKKS MKRN3
MMP14 MMP19 MNX1 MOB3B MOB4 MON1B MON2 MORC4 MORN3 MPC1 MPEG1 MPP7 MPPE1 MPZL1 MRE11 MRPL11 MRPL13 MRPL24 MRPL30 MRPL35 MRPL48 MRPL52 MRPS18B MRPS31 MRPS33
MRPS34 MRPS5 MRRF MSL2 MSX2 MTG2 MTHFD1L MTIF3 MTMR1 MTMR2 MTMR6 MTRF1 MTRF1L MTUS1 MUC1 MUC15 MUSK MVB12A MXD3 MXRA7 MXRA8 MYCBP2 MYD88 MYH9 MYL11
MYO7A MYOF MYRIP MZT1 MZT2A MZT2B N4BP2L2 NAA50 NADK2 NAGK NANP NAP1L1 NARS1 NAV1 NBPF1 NBPF10 NBPF14 NBPF20 NBPF8 NCAM1 NCAPH NCAPH2 NCOA1 NCOA6 NCOA7
NDFIP2 NDUFA5 NDUFA6 NDUFAF3 NDUFB4 NDUFS1 NDUFS6 NDUFV3 NECTIN3 NEK3 NEK9 NEMP2 NENF NEURL1 NF1 NFKB1 NHERF1 NHLRC3 NKAPD1 NKD2 NLRP2B NLRP4 NME6 NMI NNT
NOL8 NOP14 NOP56 NPC2 NPEPPS NPIPA3 NPIPB8 NR1H3 NR2F1 NR2F2 NR3C2 NR6A1 NRIP1 NSD2 NSD3 NSFL1C NT5C3A NTAQ1 NUB1 NUBP2 NUCB2 NUCKS1 NUDT18 NUDT22 NUDT8
NUFIP1 NUP107 NUP155 NUP62 NXPH3 OAZ1 OBI1 ODAM ODR4 OGFOD3 OLFML1 OR8A1 OSBPL10 OSBPL11 OSTF1 OTULIN OXLD1 P2RX4 PA2G4 PAF1 PAIP1 PALS1 PAPOLA PAQR8 PARD3B
PAWR PAXIP1 PBK PCBP2 PCF11 PCK2 PCLAF PCSK6 PDAP1 PDE12 PDE4DIP PDGFRL PDPK1 PDS5B PDSS2 PEAK1 PEG3 PET100 PET117 PEX26 PGBD4 PGCKA1 PGF PGGT1B PGP
PHACTR2 PHF20L1 PHF3 PHKB PHLDB2 PHPT1 PICALM PIEZO1 PIGM PIGU PIK3CB PIKFYVE PIP4P1 PIP5K1B PITX1 PITX2 PKN2 PKP4 PLA2G12B PLB1 PLEK2 PLEKHA6 PLGLB1 PLS1 PLXDC2
PLXNA2 PMEL PMM2 PMS2 PNPLA8 POGK POLE3 POLK POLR2F POMK POMP PON2 POPDC3 POTEI PPA2 PPAN-P2RY11 PPARG PPCS PPIE PPIL2 PPM1L PPME1 PPP1CB PPP1R12A PPP1R13B
PPP1R15B PPP1R21 PPP1R3B PPP1R3D PPP1R3E PPP2R3B PPP2R3C PPP2R5A PPP3CA PPP4R3A PPT2 PRAME PRG2 PROM2 PROSER1 PRPF19 PRPF6 PRR3 PRR5 PRSS16 PRSS8 PRTG PRXL2C PSD4 PSMA7
PSMC1 PSMC2 PSMD12 PSMD14 PSMD5 PSMD7 PSME3IP1 PSMG1 PSPC1 PTBP3 PTCHD4 PTER PTGES PTGR2 PTGR3 PTK2 PTN PTP4A1 PTPN18 PTPRE PTRHD1 PURA PUS7L PWWP3B PXMP4
QKI QNG1 QRSL1 RAB11FIP1 RAB11FIP4 RAB12 RAB14 RAB22A RAB25 RAB2A RAB33B RAB3IP RAB40B RAB6A RABGAP1 RABIF RABL3 RABL6 RAD21 RAD23B RAD51C RAD9A RADX RANBP1 RAP1B
RAP1GDS1 RAPGEF1 RASGRF1 RASSF2 RASSF7 RASSF8 RBBP8 RBBP8NL RBCK1 RBL1 RBM22 RBM23 RBM26 RBM3 RBM47 RBMS1 RDH11 RDX REEP1 REEP5 RELL1 RER1 RETREG1 REV1 RFC3
RFK RFXAP RHOU RICTOR RIOX2 RIPK1 RNASEH1 RNASEH2B RNASEH2C RNF103-CHMP3 RNF128 RNF149 RNF170 RNF207 RNPEPL1 ROBO1 ROCK2 ROPN1 RPL14 RPL15 RPL21 RPL22 RPL31 RPL37 RPL37A
RPL9 RPLP1 RPRD1B RPS10-NUDT3 RPS16 RPS19 RPS20 RPS23 RPS27A RPS3 RPS4Y1 RPS6KB1 RRAD RREB1 RRM2 RRP1B RRP7A RTF2 RTKN2 RTN4 RUNX1 RWDD2B RXRA RXYLT1 S100P
SAMD1 SATB1 SCAF11 SCAMP2 SCAMP4 SCAPER SCD SCUBE3 SDF2L1 SDHA SEC11A SEC14L3 SEMA3D SEPTIN11 SEPTIN14 SEPTIN7 SERPINB1 SERTAD4 SET SETBP1 SETD3 SETDB2 SF3B1 SFMBT1 SFPQ
SFTPA2 SFXN4 SGPP1 SGSM3 SH3BGRL2 SH3BP5 SH3GL3 SH3GLB2 SH3KBP1 SHISA5 SHTN1 SIVA1 SKA2 SKIC3 SLAIN1 SLC11A2 SLC12A2 SLC12A3 SLC12A9 SLC16A3 SLC20A2 SLC22A11 SLC22A23 SLC25A15 SLC25A21
SLC25A23 SLC25A36 SLC25A37 SLC25A38 SLC27A6 SLC28A3 SLC29A2 SLC35D4 SLC35E3 SLC35F2 SLC35F5 SLC37A4 SLC38A6 SLC39A11 SLC39A8 SLC44A2 SLC49A4 SLC66A2 SLC6A15 SLC6A19 SLC7A2 SLC7A4 SLC7A7 SLC9A3 SLCO4A1
SLK SLX1B SMAGP SMAP1 SMARCA2 SMC3 SMDT1 SMIM14 SMIM19 SMIM36 SNAP29 SNRNP25 SNRPB2 SNU13 SNX10 SNX14 SNX17 SNX18 SNX4 SNX5 SNX6 SNX9 SOAT1 SOCS6 SORBS2
SORD SOX12 SP3 SP6 SP8 SPACA9 SPART SPATS2L SPCS2 SPCS3 SPMIP8 SPNS1 SPOP SPPL2A SPRYD7 SPTLC1 SQLE SRC SRD5A3 SREBF2 SRPRB SRRT SRSF3 SRSF5 SRSF6
SSRP1 ST3GAL1 ST3GAL6 STAG2 STAG3 STARD10 STC1 STC2 STEAP1 STK16 STK24 STK31 STRN STT3B STX7 STXBP1 SUB1 SUCLG1 SUCLG2 SUGT1 SULT1A1 SULT2A1 SUMO2 SUN2 SUPT16H
SUSD1 SUV39H1 SVIP SYDE2 SYF2 SYNE2 SYNE3 SYNJ2 SYTL3 TACC1 TAF1D TAF8 TANC2 TAOK3 TATDN1 TBC1D12 TBC1D20 TBC1D4 TBC1D5 TBCEL TBK1 TBL1XR1 TBL2 TBX2 TCAF1
TCEAL1 TCEAL4 TCEAL9 TCERG1 TCFL5 TEAD1 TEDC1 TENM3 TET3 TFAP2A TFDP2 TFEB TFF1 TGFBR3 TGM1 TGOLN2 THEM4 THOC1 THOC7 THOP1 THSD7A THUMPD2 TIMM10 TIMM21 TIMM8B
TIMM9 TIMMDC1 TIMP2 TINCR TINF2 TIPIN TIRAP TKFC TLE1 TLE3 TLK1 TLK2 TM9SF3 TMA7 TMBIM4 TMC5 TMCO1 TMED1 TMEM106C TMEM120A TMEM123 TMEM139 TMEM140 TMEM143 TMEM164
TMEM168 TMEM18 TMEM181 TMEM185B TMEM191B TMEM191C TMEM192 TMEM223 TMEM245 TMEM267 TMEM31 TMEM38B TMEM45B TMEM62 TMEM80 TMEM94 TMOD3 TMPPE TMPRSS13 TMPRSS4 TMTC4 TMX3 TMX4 TNFAIP8 TNIK
TNKS2 TOPBP1 TOR1AIP1 TOR1AIP2 TOX4 TPD52L1 TPM1 TPM3 TPRA1 TPT1 TRABD2A TRAPPC10 TRAPPC5 TRERF1 TRHDE TRIM13 TRIM4 TRIML1 TRIO TRIOBP TRIP11 TRMT6 TRPM2 TSC22D1 TSEN15
TSHZ1 TSLIG3B TSPAN14 TSPAN4 TSPAN5 TSPAN6 TSPAN8 TTC32 TTC7A TTC7B TTC9 TUFM TULP2 TUT7 TVP23A TVP23C-CDRT4 TWF1 TYRO3 TYW5 UBA2 UBALD2 UBE2J1 UBE2J2 UBE2Q2 UBL3
UBL4A UBTF UBXN1 UCHL3 UFD1 UFL1 UPK2 UQCC2 UQCC3 UQCR11 URM1 USF3 USP21 USP28 USP3 USP32 USP40 USP46 USP47 USP9Y UTY UXT VAPA VEGFA VGLL1
VGLL3 VHL VIL1 VNN2 VPS28 VPS29 VPS36 VPS37B VPS4B VPS51 VPS72 VRK2 VWA1 WAC WBP4 WDR18 WDR4 WDR45 WDR64 WDR76 WLS WNT10A WNT11 WNT6 WNT7B
WWC1 WWC3 XAGE2 XPOT XRCC5 XRCC6 XYLB YAF2 YAP1 YDJC YEATS4 YIPF2 YTHDF2 YWHAH YY1 ZBED4 ZBTB33 ZBTB35 ZBTB7A ZC3H13 ZC3H18 ZCRB1 ZDHHC14 ZDHHC24 ZFHX3
ZFP36L1 ZFP91 ZFPM1 ZFR ZFY ZHX1 ZMYND11 ZNF148 ZNF292 ZNF362 ZNF367 ZNF385A ZNF395 ZNF436 ZNF497 ZNF507 ZNF512B ZNF704 ZNF761 ZNF800 ZNRF1

Gene set: GSE216043 10 V 4 CISPLATIN HUMAN
Study: GSE216043
